Gene list: BRD-K02708799_GSK-1059615_MDAMB231_24_h_10_um
Species: Homo sapiens
Database: Harmonizome dataset LINCS L1000 CMAP Signatures of Differentially Expressed Genes for Small Molecules
Set type: small molecule perturbation
Association: gene-small molecule associations by differential expression of gene following small molecule perturbation
Measurement: gene expression by L1000 assay

Increased expression (133):
HMOX1, SLC6A14, WIPI1, TPM2, TUBA1A, ADAM28, CPS1, ZNF652, ATP9A, H2AC6, ZBED2, TMC5, TSPAN13, SH3BGRL, STXBP2, SERPINA3, FTH1, TPD52L1, CDC50B, SLC11A2, BCL3, FEZ1, PILRB, WDR13, SELENOP,
NTS, FKBP11, CFB, DNAJC12, APOD, GJA1, FCGBP, LGALS8, HMGCS1, ABCC3, SOD2, RGCC, ACKR3, HBP1, DHX40, AZGP1, SLC16A6, NPRL2, ZHX2, C1RL, SLC1A1, ASNS, CDKN1B, THBS2, MAP7,
TCF4, TNFAIP2, EEF1A2, RTN2, KRT19, GUSBP3, DDR1, TOB1, COL4A1, S100A12, CSNK1D, KLHL24, ABCA8, AKR1C2, GLUL, HBD, CP, DNAJB2, GABRP, RALGDS, C5AR1, CDK5RAP3, MXRA5, CBLB, 1060P11.3,
LCN2, JCHAIN, PRSS8, LTBP3, VTCN1, AKR1C1, MYRF, VPS13C, STK38L, HMG20B, PON2, KDELR3, IRS2, SLC39A6, DHRS3, ASS1, SLC38A2, YPEL5, ANXA4, ANXA1, XBP1, NMRK1, CELSR1, BASP1, MTSS1,
PNRC1, ITGAV, PYCR1, LEPR, NUPR1, ST6GALNAC2, ADA, FAM114A1, SERPINF1, SHTN1, HERPUD1, ALOX5, GATM, COL5A2, SLC2A10, ATP8B1, NOTCH2NLA, FOXO4, MAGED1, CCL20, RAB31, VNN1, SAT1, P2RX4, CLPX,
DEPTOR, ARID5B, SOX4, CXCL5, FNBP1, SLC38A1, SERPINA1, MEF2C

Decreased expression (94):
- ACAT1 (acetyl-CoA acetyltransferase 1)
- ACOT7 (acyl-CoA thioesterase 7)
- ACTN1 (actinin alpha 1)
- ADORA2B (adenosine A2b receptor)
- ADRB2 (adrenoceptor beta 2)
- AK4 (adenylate kinase 4)
- ALDH1A2 (aldehyde dehydrogenase 1 family member A2)
- AP1S2 (adaptor related protein complex 1 subunit sigma 2)
- BARD1 (BRCA1 associated RING domain 1)
- BCL2 (BCL2 apoptosis regulator)
- BST2 (bone marrow stromal cell antigen 2)
- CBR3 (carbonyl reductase 3)
- CCN1 (cellular communication network factor 1)
- CCNE2 (cyclin E2)
- CDC25A (cell division cycle 25A)
- CDC42 (cell division cycle 42)
- CDC42EP3 (CDC42 effector protein 3)
- CENPU (centromere protein U)
- CHIC2 (cysteine rich hydrophobic domain 2)
- COTL1 (coactosin like F-actin binding protein 1)
- CTNNAL1 (catenin alpha like 1)
- CTPS1 (CTP synthase 1)
- DDX10 (DEAD-box helicase 10)
- DKK1 (dickkopf Wnt signaling pathway inhibitor 1)
- DLC1 (DLC1 Rho GTPase activating protein)
- DTL (denticleless E3 ubiquitin protein ligase adapter)
- DUSP5 (dual specificity phosphatase 5)
- EIF5A (eukaryotic translation initiation factor 5A)
- ENC1 (ectodermal-neural cortex 1)
- ENO1 (enolase 1)
- FABP5 (fatty acid binding protein 5)
- FAM162A (family with sequence similarity 162 member A)
- FCER1A (Fc epsilon receptor Ia)
- FEN1 (flap structure-specific endonuclease 1)
- FOSL1 (FOS like 1, AP-1 transcription factor subunit)
- FUS (FUS DNA/RNA binding protein)
- GINS2 (GINS complex subunit 2)
- GLIPR1 (GLI pathogenesis related 1)
- GTPBP8 (GTP binding protein 8)
- H4C3 (H4 clustered histone 3)
- HAT1 (histone acetyltransferase 1)
- HIGD1A (HIG1 hypoxia inducible domain family member 1A)
- HNRNPL (heterogeneous nuclear ribonucleoprotein L)
- HOXB6 (homeobox B6)
- IL13RA2 (interleukin 13 receptor subunit alpha 2)
- LMNB1 (lamin B1)
- MAL (mal, T cell differentiation protein (MAL blood group))
- MALL (mal, T cell differentiation protein like)
- MATN2 (matrilin 2)
- MCL1 (MCL1 apoptosis regulator, BCL2 family member)
- MCM10 (minichromosome maintenance 10 replication initiation factor)
- MCM3 (minichromosome maintenance complex component 3)
- MCM4 (minichromosome maintenance complex component 4)
- MYBL1 (MYB proto-oncogene like 1)
- NDUFAB1 (NADH:ubiquinone oxidoreductase subunit AB1)
- NOLC1 (nucleolar and coiled-body phosphoprotein 1)
- NUP98 (nucleoporin 98 and 96 precursor)
- PAICS (phosphoribosylaminoimidazole carboxylase and phosphoribosylaminoimidazolesuccinocarboxamide synthase)
- PARP2 (poly(ADP-ribose) polymerase 2)
- PCNA (proliferating cell nuclear antigen)
- PGAM1 (phosphoglycerate mutase 1)
- PHLDA1 (pleckstrin homology like domain family A member 1)
- PLAC8 (placenta associated 8)
- PLPBP (pyridoxal phosphate binding protein)
- POLE2 (DNA polymerase epsilon 2, accessory subunit)
- PRKAR2B (protein kinase cAMP-dependent type II regulatory subunit beta)
- PSMG1 (proteasome assembly chaperone 1)
- PTX3 (pentraxin 3)
- RAB38 (RAB38, member RAS oncogene family)
- RAC2 (Rac family small GTPase 2)
- RANBP1 (RAN binding protein 1)
- RGS4 (regulator of G protein signaling 4)
- RRAGD (Ras related GTP binding D)
- RRM1 (ribonucleotide reductase catalytic subunit M1)
- RRM2 (ribonucleotide reductase regulatory subunit M2)
- RRS1 (regulator of ribosome synthesis 1)
- S100A10 (S100 calcium binding protein A10)
- SCML1 (Scm polycomb group protein like 1)
- SERPINE2 (serpin family E member 2)
- SLC16A3 (solute carrier family 16 member 3)
- SLC43A3 (solute carrier family 43 member 3)
- SLIRP (SRA stem-loop interacting RNA binding protein)
- SPRR1A (small proline rich protein 1A)
- SPRY2 (sprouty RTK signaling antagonist 2)
- SRM (spermidine synthase)
- STMN1 (stathmin 1)
- TIMM9 (translocase of inner mitochondrial membrane 9)
- TSPAN4 (tetraspanin 4)
- TUBB6 (tubulin beta 6 class V)
- UBE2S (ubiquitin conjugating enzyme E2 S)
- UPP1 (uridine phosphorylase 1)
- WDR1 (WD repeat domain 1)
- YWHAB (tyrosine 3-monooxygenase/tryptophan 5-monooxygenase activation protein beta)
- ZWINT (ZW10 interacting kinetochore protein)
